imidurea-5481
Homo sapiens, Harmonizome dataset CMAP Signatures of Differentially Expressed Genes for Small Molecules

Set type: small molecule perturbation
Association: gene-small molecule associations by differential expression of gene following small molecule perturbation
Measurement: gene expression by microarray

Increased expression (99):
- ABCC3 (ATP binding cassette subfamily C member 3)
- ACAN (aggrecan)
- ADAM8 (ADAM metallopeptidase domain 8)
- ADGRL1 (adhesion G protein-coupled receptor L1)
- ARHGEF11 (Rho guanine nucleotide exchange factor 11)
- ARR3 (arrestin 3)
- C19orf73 (chromosome 19 open reading frame 73)
- CASP1 (caspase 1)
- CASP10 (caspase 10)
- CCRL2 (C-C motif chemokine receptor like 2)
- CD58 (CD58 molecule)
- CDK13 (cyclin dependent kinase 13)
- CFAP45 (cilia and flagella associated protein 45)
- COQ8B (coenzyme Q8B)
- CPNE7 (copine 7)
- CRHR1 (corticotropin releasing hormone receptor 1)
- CYP17A1 (cytochrome P450 family 17 subfamily A member 1)
- DDX3X (DEAD-box helicase 3 X-linked)
- DLK2 (delta like non-canonical Notch ligand 2)
- DNAJA4 (DnaJ heat shock protein family (Hsp40) member A4)
- DOCK1 (dedicator of cytokinesis 1)
- DOK4 (docking protein 4)
- DST (dystonin)
- EGFL7 (EGF like domain multiple 7)
- EIF2S2 (eukaryotic translation initiation factor 2 subunit beta)
- F13A1 (coagulation factor XIII A chain)
- FADS2 (fatty acid desaturase 2)
- FLJ42627 (uncharacterized LOC645644)
- FOXF1 (forkhead box F1)
- FOXN3 (forkhead box N3)
- GABPA (GA binding protein transcription factor subunit alpha)
- GH1 (growth hormone 1)
- GJA9 (gap junction protein alpha 9)
- GNAQ (G protein subunit alpha q)
- GPR21 (G protein-coupled receptor 21)
- HAL (histidine ammonia-lyase)
- HMGN5 (high mobility group nucleosome binding domain 5)
- ICA1 (islet cell autoantigen 1)
- IFIT5 (interferon induced protein with tetratricopeptide repeats 5)
- IFT38 (intraflagellar transport 38)
- IPO8 (importin 8)
- KCNJ15 (potassium inwardly rectifying channel subfamily J member 15)
- KIF21B (kinesin family member 21B)
- KIF25 (kinesin family member 25)
- LAMC2 (laminin subunit gamma 2)
- LILRB3 (leukocyte immunoglobulin like receptor B3)
- LMOD1 (leiomodin 1)
- LONRF3 (LON peptidase N-terminal domain and ring finger 3)
- LPIN2 (lipin 2)
- LRRC61 (leucine rich repeat containing 61)
- LUZP1 (leucine zipper protein 1)
- MARK4 (microtubule affinity regulating kinase 4)
- MCF2L (MCF.2 cell line derived transforming sequence like)
- MEG3 (maternally expressed 3)
- MFGE8 (milk fat globule EGF and factor V/VIII domain containing)
- MOBP (myelin associated oligodendrocyte basic protein)
- MON2 (MON2 regulator of endosome-to-Golgi trafficking)
- MSR1 (macrophage scavenger receptor 1)
- MTCL2 (microtubule crosslinking factor 2)
- MTSS1 (MTSS I-BAR domain containing 1)
- MVK (mevalonate kinase)
- MX2 (MX dynamin like GTPase 2)
- NBEAL2 (neurobeachin like 2)
- NDUFA2 (NADH:ubiquinone oxidoreductase subunit A2)
- NELL2 (neural EGFL like 2)
- NPRL2 (NPR2 like, GATOR1 complex subunit)
- PAX4 (paired box 4)
- PEG10 (paternally expressed 10)
- PPIL2 (peptidylprolyl isomerase like 2)
- PRSS21 (serine protease 21)
- PSEN2 (presenilin 2)
- PTCRA (pre T cell antigen receptor alpha)
- RAB3IL1 (RAB3A interacting protein like 1)
- RARA (retinoic acid receptor alpha)
- RASGRP2 (RAS guanyl releasing protein 2)
- RETREG1 (reticulophagy regulator 1)
- RPH3A (rabphilin 3A)
- RRP12 (ribosomal RNA processing 12 homolog)
- SATB2 (SATB homeobox 2)
- SCN10A (sodium voltage-gated channel alpha subunit 10)
- SEL1L (SEL1L adaptor subunit of SYVN1 ubiquitin ligase)
- SEMA3B (semaphorin 3B)
- SERPINF1 (serpin family F member 1)
- SIRPB1 (signal regulatory protein beta 1)
- SLC12A4 (solute carrier family 12 member 4)
- SNTG1 (syntrophin gamma 1)
- STX5 (syntaxin 5)
- SYNE3 (spectrin repeat containing nuclear envelope family member 3)
- TAT (tyrosine aminotransferase)
- TBX3 (T-box transcription factor 3)
- TH (tyrosine hydroxylase)
- TNFRSF13B (TNF receptor superfamily member 13B)
- TPMT (thiopurine S-methyltransferase)
- TSPAN1 (tetraspanin 1)
- VAV2 (vav guanine nucleotide exchange factor 2)
- ZBTB7A (zinc finger and BTB domain containing 7A)
- ZDHHC8BP (ZDHHC8B, pseudogene)
- ZMYND8 (zinc finger MYND-type containing 8)
- ZZEF1 (zinc finger ZZ-type and EF-hand domain containing 1)

Decreased expression (98):
- TWF2 (twinfilin actin binding protein 2)
- SNORA21 (small nucleolar RNA, H/ACA box 21)
- METTL2B (methyltransferase 2B, tRNA N3-cytidine)
- SLC46A3 (solute carrier family 46 member 3)
- USB1 (U6 snRNA biogenesis phosphodiesterase 1)
- ZNF675 (zinc finger protein 675)
- CLPB (ClpB family mitochondrial disaggregase)
- LMNB1 (lamin B1)
- USP27X (ubiquitin specific peptidase 27 X-linked)
- RPL13P5 (ribosomal protein L13 pseudogene 5)
- NECAB3 (N-terminal EF-hand calcium binding protein 3)
- LMBR1L (limb development membrane protein 1 like)
- SLC12A5 (solute carrier family 12 member 5)
- FBXO31 (F-box protein 31)
- TMEM53 (transmembrane protein 53)
- RAB4B (RAB4B, member RAS oncogene family)
- NIPAL2 (NIPA like domain containing 2)
- MYL5 (myosin light chain 5)
- LOC100286895 (cell division cycle 27 homolog pseudogene)
- GALT (galactose-1-phosphate uridylyltransferase)
- STRN4 (striatin 4)
- XAB2 (XPA binding protein 2)
- DCAF16 (DDB1 and CUL4 associated factor 16)
- BBC3 (BCL2 binding component 3)
- IFNGR2 (interferon gamma receptor 2)
- KYAT1 (kynurenine aminotransferase 1)
- PCSK7 (proprotein convertase subtilisin/kexin type 7)
- SERPINA3 (serpin family A member 3)
- SCN1B (sodium voltage-gated channel beta subunit 1)
- CLN6 (CLN6 transmembrane ER protein)
- PIM2 (Pim-2 proto-oncogene, serine/threonine kinase)
- STK25 (serine/threonine kinase 25)
- PLEKHO2 (pleckstrin homology domain containing O2)
- HMG20A (high mobility group 20A)
- MB (myoglobin)
- TMEM183A (transmembrane protein 183A)
- ZNF276 (zinc finger protein 276)
- ZNF747 (zinc finger protein 747)
- TRAPPC11 (trafficking protein particle complex subunit 11)
- RTL8A (retrotransposon Gag like 8A)
- IRF2BP1 (interferon regulatory factor 2 binding protein 1)
- ERN2 (endoplasmic reticulum to nucleus signaling 2)
- CBX7 (chromobox 7)
- DSCAM (DS cell adhesion molecule)
- RIPK1 (receptor interacting serine/threonine kinase 1)
- TM6SF1 (transmembrane 6 superfamily member 1)
- ADAP2 (ArfGAP with dual PH domains 2)
- ST20 (suppressor of tumorigenicity 20)
- MORC3 (MORC family CW-type zinc finger 3)
- ARID3A (AT-rich interaction domain 3A)
- AFF4 (ALF transcription elongation factor 4)
- MC1R (melanocortin 1 receptor)
- ITPKB (inositol-trisphosphate 3-kinase B)
- ALKBH4 (alkB homolog 4, lysine demethylase)
- ASB9 (ankyrin repeat and SOCS box containing 9)
- PLEKHO1 (pleckstrin homology domain containing O1)
- ZNF816 (zinc finger protein 816)
- DNAJB2 (DnaJ heat shock protein family (Hsp40) member B2)
- CAPRIN2 (caprin family member 2)
- SOWAHC (sosondowah ankyrin repeat domain family member C)
- MYO1D (myosin ID)
- SMPDL3B (sphingomyelin phosphodiesterase acid like 3B)
- ST3GAL5 (ST3 beta-galactoside alpha-2,3-sialyltransferase 5)
- ELP3 (elongator acetyltransferase complex subunit 3)
- ITGA2 (integrin subunit alpha 2)
- TCTA (T cell leukemia translocation altered)
- EYA2 (EYA transcriptional coactivator and phosphatase 2)
- URGCP (upregulator of cell proliferation)
- OGFRL1 (opioid growth factor receptor like 1)
- MCOLN3 (mucolipin TRP cation channel 3)
- DGKE (diacylglycerol kinase epsilon)
- ZNF212 (zinc finger protein 212)
- IKZF5 (IKAROS family zinc finger 5)
- DNM1 (dynamin 1)
- MAGI1 (membrane associated guanylate kinase, WW and PDZ domain containing 1)
- CCDC85C (coiled-coil domain containing 85C)
- EPPK1 (epiplakin 1)
- FUT1 (fucosyltransferase 1 (H blood group))
- RTL10 (retrotransposon Gag like 10)
- CCNL2 (cyclin L2)
- LCP1 (lymphocyte cytosolic protein 1)
- HMOX1 (heme oxygenase 1)
- PLA2G3 (phospholipase A2 group III)
- PROCR (protein C receptor)
- LSM14B (LSM family member 14B)
- INO80D (INO80 complex subunit D)
- RETSAT (retinol saturase)
- GADD45A (growth arrest and DNA damage inducible alpha)
- WDR7 (WD repeat domain 7)
- SCMH1 (Scm polycomb group protein homolog 1)
- TRABD (TraB domain containing)
- ATP13A2 (ATPase cation transporting 13A2)
- HDAC4 (histone deacetylase 4)
- GABRB2 (gamma-aminobutyric acid type A receptor subunit beta2)
- ZNHIT2 (zinc finger HIT-type containing 2)
- OGDH (oxoglutarate dehydrogenase)
- ASAP1 (ArfGAP with SH3 domain, ankyrin repeat and PH domain 1)
- CPSF7 (cleavage and polyadenylation specific factor 7)
